# EBF1

Organism: Homo sapiens
Source: Harmonizome dataset LINCS L1000 CMAP CRISPR Knockout Consensus Signatures
Set type: gene perturbation
Association: gene-gene associations by differential expression of gene A following perturbation of gene B
Measurement: gene expression by L1000 assay

early B-cell factor 1.  (NCBI Entrez Gene Database, 1879)

Increased expression (250):
KRT7, HSPA1A, FAIM, MLPH, AKAP8, RPS4Y1, APOD, PIP, CCL19, C3, GOLGA8A, ACSL1, TGM2, IRS2, FABP4, MMP7, MYH11, GNAS, SLC20A1, UCP2, L1CAM, LINC00623, COL9A2, PIK3CD, FOSB,
NUDT9, OSBPL10, CALML5, POSTN, LAMC2, CCL21, STEAP3, ACTG2, IKBKE, IL27RA, G0S2, HOXB7, MXRA5, PRRC2C, GREM1, GUSB, HSPA6, STXBP2, FMOD, DNAJB2, PLIN1, IMPDH1, IGF2BP3, DEGS1, PKD1P1,
CD40, PODXL, TAGLN, TMPRSS4, C4BPA, CYP1B1, GGCT, ERBB3, ADIPOQ, DCLK1, PIEZO1, PLXNA1, CES1, INPP4B, RRS1, THBS2, PLPP2, AEBP1, TNC, AMDHD2, PLA1A, EEF1D, TACSTD2, NAV2, HSPB8,
ANO1, ADGRG2, TRIB3, HACD2, ABCC3, NVL, SLC5A6, PLAAT3, PPFIBP2, SAA4, C4BPB, PAX5, HK2, NFIB, FXYD5, IGF1, MFSD1, CNN1, PABPC3, SYNM, HLA-DQA1, DROSHA, TGOLN2, HS2ST1, HSPH1,
ASS1, GRINA, PLXND1, S100A11, PARVB, UFC1, GAL, RBPJ, AIM2, TBL1X, HOMER3, SLC43A3, LAMB3, WDR7, PNN, NELL2, TMEM132A, IRAK1, KDM5D, SNRNP70, SORBS2, ELF5, SUN1, BRD4, SMARCC2,
HOMER2, ANP32B, HNRNPA1, CAPN2, FAM50A, AOC3, SPHK1, CDV3, CCL5, ZNF638, ACKR1, ELAPOR1, MAOB, CHRDL1, SKIC2, PARP12, RARRES1, SLC2A6, PTDSS1, CXADR, NAGK, EFR3A, DHDDS, IL32, INAVA,
PARP4, EIF6, NR2F6, CDK5RAP3, SPEN, ZYX, ADH1B, SF3B4, CROCCP2, RRM2, NUDC, SUV39H1, TPP1, CYP27B1, RABEP2, SRSF6, NARS1, STX16, TFF1, CCNA2, IDH1, MED1, NPIPA1, DPP3, NASP,
QPRT, VGF, UBR4, CADM1, AKAP12, USP13, GLA, TSPO, COL6A1, ENAH, ARID1A, GMIP, SH3BGRL3, INPPL1, SF3A2, INHBA, CHI3L1, SLC52A2, OBSL1, MARCO, HYOU1, PIK3C2B, IL21R, ODAM, DNMBP,
CSK, SOAT1, AACS, MGLL, TIMCC, KCNN4, UPF3A, GSTK1, MEIS2, RAB17, NUAK1, PTPN18, KLF2, C1S, PAEP, FLNA, SRRT, ARGLU1, CRABP1, TFF3, PARP8, NDUFS2, CD36, IRS1, LY6E,
CEBPB, LARP1, ACTC1, SHTN1, DUSP6, JUND, MICALL2, MAGEA3, PLA2G2A, COL6A2, NUP50, RARRES2, RETREG2, NFE2L3, HOXC6, WDR13, MNT, TYMP, DDX3Y, PMEPA1, GOLGA8H, GGT5, CRP, GYG2, SPR

Decreased expression (250):
SSBP2, AKR1C3, FGFR3, CA2, GJA1, SELENOP, ANPEP, TUBB2A, ID4, MAP7, ZSCAN18, S100P, SIRT3, DNAJB9, GNAI1, S100A9, NPR3, RGCC, CPA3, H2AC6, RNASE1, CLC, PPBP, HBB, SERPINI1,
RCAN1, TNFAIP6, IGFBP2, FBN2, GSTM3, ADM, PTPRD, SH3BGR, CKS2, XIC, AOC1, RRAGA, HBD, GUCY1B1, DLK1, BAMBI, CYBRD1, GABARAPL2, WDR41, SRC, PLS3, GPM6B, PSMD10, NTS, UCHL1,
SKP1, B3GNT2, FIS1, CXCL3, IMPA2, PIN1, TXNDC9, MNAT1, KRT6A, VCAM1, TNNT1, SPRY1, DCK, ENPP4, ZNF395, RPP40, IFITM1, FKBP1B, PPP1R3C, IRF1, TFPI, XPO7, ADD3, CTSK, ACE2,
TSPAN5, MS4A3, HSPA2, ADIRF, CSTA, SLC16A4, PDCD10, GATM, PLPBP, PELI2, BBOX1, DNAJA3, CLDND1, CST7, PPP3CB, ITM2A, CD9, S100A12, CAVIN2, COPS4, SAR1B, TAL1, CHKB, TMEM14A, CAPZA2,
SPARC, PRR5L, NELL1, DOK5, SLC2A4RG, PTP4A1, PITX3, FBXO11, CASP1, BPHL, PSMB9, NAT1, ZSCAN31, GPR37, COMMD10, NDUFS4, SDHAF3, MAP3K8, MMP10, ACTR10, CSRP3, ADCY3, FJX1, PDGFD, MME,
HIGD1A, POLR2L, HOPX, SLC17A5, RBX1, BEX3, GPX1, ADGRL2, COX7B, RNF5, TFDP2, LYRM4, DLEU1, WNT5A, PHLDA1, CNN3, FBXL4, FCER1A, EAF2, DIRAS3, LYZ, ATP11B, EFNB2, PSMA6, CEACAM8,
SPRR1B, SNRPD2, LMBRD1, KRT5, CPVL, JUP, AUTS2, PRKCQ, ATP6V1D, LRRC17, FSTL1, TEX30, ACYP2, PEX3, GSTA4, MN1, BEX4, TSPYL5, DSG3, SRPX2, GET1, ZBED8, DCUN1D4, PTHLH, RAB40B,
RIT1, HIKESHI, RPL26L1, TREM1, KLF10, RGS1, PLSCR4, TM2D1, TCEAL9, GOLGA7, KRT13, OLFML2A, TRIB2, NDUFA7, NDUFB5, GUCY1A1, PRKAR2B, SKIC8, SIRT5, LPAR1, RSL24D1, TMEM47, GASK1B, MTCL1, PDGFC,
HPGD, TMEM126B, PEG3, COMMD8, SPON1, NID2, SPAG16, CRIPT, RIOK3, TMEM38B, PIP5K1B, RPA3, IRF7, DAPK1, UST, KRCC1, DSE, NQO2, SLC14A1, APOBEC3G, TUSC3, DLST, BPI, HTRA1, ZNF571,
ASH2L, GBE1, RAB23, ERLIN2, REL, S100A4, MBD5, TMEM230, TNFSF10, TIMM8B, NUP37, ATP5F1C, KCNJ2, STOM, POLR2G, LEPR, COX7A2, CD34, PIGK, SERPINB9, TPM4, POLR2I, S100A8, AMACR, COL21A1

Link: https://ncbi.nlm.nih.gov/gene/1879
